Gene set: diflunisal-1990
Species: Homo sapiens
Database: Harmonizome dataset CMAP Signatures of Differentially Expressed Genes for Small Molecules
Set type: small molecule perturbation
Association: gene-small molecule associations by differential expression of gene following small molecule perturbation
Measurement: gene expression by microarray

Increased expression (98):
- AACS (acetoacetyl-CoA synthetase)
- ACP6 (acid phosphatase 6, lysophosphatidic)
- AHNAK (AHNAK nucleoprotein)
- ANKRA2 (ankyrin repeat family A member 2)
- AP1G2 (adaptor related protein complex 1 subunit gamma 2)
- ART1 (ADP-ribosyltransferase 1)
- ATG13 (autophagy related 13)
- ATP2C1 (ATPase secretory pathway Ca2+ transporting 1)
- ATP6V1D (ATPase H+ transporting V1 subunit D)
- ATP9B (ATPase phospholipid transporting 9B)
- AXIN1 (axin 1)
- BICD1 (BICD cargo adaptor 1)
- BPTF (bromodomain PHD finger transcription factor)
- CBR4 (carbonyl reductase 4)
- CCHCR1 (coiled-coil alpha-helical rod protein 1)
- CCPG1 (cell cycle progression 1)
- CDK12 (cyclin dependent kinase 12)
- CDKN2C (cyclin dependent kinase inhibitor 2C)
- CEACAM5 (CEA cell adhesion molecule 5)
- CERT1 (ceramide transporter 1)
- CLIC4 (CLIC family member 4)
- CNNM2 (cyclin and CBS domain divalent metal cation transport mediator 2)
- CRNKL1 (crooked neck pre-mRNA splicing factor 1)
- EFNA5 (ephrin A5)
- EGLN1 (egl-9 family hypoxia inducible factor 1)
- EIF2AK3 (eukaryotic translation initiation factor 2 alpha kinase 3)
- ENPP2 (ectonucleotide pyrophosphatase/phosphodiesterase 2)
- EPHA1 (EPH receptor A1)
- EPHB3 (EPH receptor B3)
- ERP44 (endoplasmic reticulum protein 44)
- F11R (F11 receptor)
- FCHSD2 (FCH and double SH3 domains 2)
- FPR2 (formyl peptide receptor 2)
- GCNT1 (glucosaminyl (N-acetyl) transferase 1)
- GNB1L (G protein subunit beta 1 like)
- GOSR1 (golgi SNAP receptor complex member 1)
- GPATCH4 (G-patch domain containing 4 (gene/pseudogene))
- GPR183 (G protein-coupled receptor 183)
- H2AC25 (H2A clustered histone 25)
- HSPA9 (heat shock protein family A (Hsp70) member 9)
- HUS1 (HUS1 checkpoint clamp component)
- IL1RAP (interleukin 1 receptor accessory protein)
- ILRUN (inflammation and lipid regulator with UBA-like and NBR1-like domains)
- JRKL (JRK like)
- KIF3C (kinesin family member 3C)
- KLHDC10 (kelch domain containing 10)
- KPNA1 (karyopherin subunit alpha 1)
- KRCC1 (lysine rich coiled-coil 1)
- LIN7C (lin-7 cell polarity scaffold C)
- LOC390998
- LPIN2 (lipin 2)
- MACO1 (macoilin 1)
- MED14 (mediator complex subunit 14)
- MGAM (maltase-glucoamylase)
- NEDD4 (NEDD4 E3 ubiquitin protein ligase)
- NFX1 (nuclear transcription factor, X-box binding 1)
- NRGN (neurogranin)
- OGFR (opioid growth factor receptor)
- OVGP1 (oviductal glycoprotein 1)
- PARG (poly(ADP-ribose) glycohydrolase)
- PCMTD2 (protein-L-isoaspartate (D-aspartate) O-methyltransferase domain containing 2)
- PDHB (pyruvate dehydrogenase E1 subunit beta)
- PIMREG (PICALM interacting mitotic regulator)
- PLAA (phospholipase A2 activating protein)
- PLD2 (phospholipase D2)
- PPIA (peptidylprolyl isomerase A)
- PPT2 (palmitoyl-protein thioesterase 2)
- PRDX2 (peroxiredoxin 2)
- RAB11FIP3 (RAB11 family interacting protein 3)
- RBFOX2 (RNA binding fox-1 homolog 2)
- RBM47 (RNA binding motif protein 47)
- REEP4 (receptor accessory protein 4)
- RETREG2 (reticulophagy regulator family member 2)
- RGS1 (regulator of G protein signaling 1)
- RPLP2 (ribosomal protein lateral stalk subunit P2)
- RPS11 (ribosomal protein S11)
- RUNDC3A (RUN domain containing 3A)
- SCCPDH (saccharopine dehydrogenase (putative))
- SEC31B (SEC31 homolog B, COPII component)
- SIGMAR1 (sigma receptor chaperone 1)
- SLC16A1 (solute carrier family 16 member 1)
- SLC19A1 (solute carrier family 19 member 1)
- SMG7 (SMG7 nonsense mediated mRNA decay factor)
- STX1A (syntaxin 1A)
- SYN2 (synapsin II)
- TCF7L2 (transcription factor 7 like 2)
- TFG (trafficking from ER to golgi regulator)
- TGFB3 (transforming growth factor beta 3)
- U2AF2 (U2 small nuclear RNA auxiliary factor 2)
- UFM1 (ubiquitin fold modifier 1)
- WASL (WASP like actin nucleation promoting factor)
- WDR48 (WD repeat domain 48)
- WHR1 (winged helix repair factor 1)
- XYLT1 (xylosyltransferase 1)
- YWHAH-AS1 (YWHAH antisense RNA 1)
- ZCCHC24 (zinc finger CCHC-type containing 24)
- ZNF335 (zinc finger protein 335)
- ZNF473 (zinc finger protein 473)

Decreased expression (99):
- ACOT8 (acyl-CoA thioesterase 8)
- ADAM23 (ADAM metallopeptidase domain 23)
- ADGRE5 (adhesion G protein-coupled receptor E5)
- APH1B (aph-1B gamma-secretase subunit)
- APOC2 (apolipoprotein C2)
- ARFGAP3 (ARF GTPase activating protein 3)
- ARMC7 (armadillo repeat containing 7)
- ASCC2 (activating signal cointegrator 1 complex subunit 2)
- ASH1L (ASH1 like histone lysine methyltransferase)
- ATAD2B (ATPase family AAA domain containing 2B)
- BARD1 (BRCA1 associated RING domain 1)
- C6orf47 (chromosome 6 open reading frame 47)
- CALCOCO2 (calcium binding and coiled-coil domain 2)
- CCNL2 (cyclin L2)
- CDK5 (cyclin dependent kinase 5)
- CHMP1A (charged multivesicular body protein 1A)
- CHST5 (carbohydrate sulfotransferase 5)
- COPS7B (COP9 signalosome subunit 7B)
- DCTN4 (dynactin subunit 4)
- DDIT3 (DNA damage inducible transcript 3)
- DEXI (Dexi homolog)
- DHX38 (DEAH-box helicase 38)
- DPF2 (double PHD fingers 2)
- ELP5 (elongator acetyltransferase complex subunit 5)
- FBXW4 (F-box and WD repeat domain containing 4)
- GALE (UDP-galactose-4-epimerase)
- GALNT6 (polypeptide N-acetylgalactosaminyltransferase 6)
- GIT1 (GIT ArfGAP 1)
- GJD2 (gap junction protein delta 2)
- GMPPB (GDP-mannose pyrophosphorylase B)
- GPR27 (G protein-coupled receptor 27)
- H1-4 (H1.4 linker histone, cluster member)
- HMGB3P1 (high mobility group box 3 pseudogene 1)
- HNRNPF (heterogeneous nuclear ribonucleoprotein F)
- IFIT2 (interferon induced protein with tetratricopeptide repeats 2)
- IGLL3P (immunoglobulin lambda like polypeptide 3, pseudogene)
- ISG15 (ISG15 ubiquitin like modifier)
- ITFG1 (integrin alpha FG-GAP repeat containing 1)
- ITGA10 (integrin subunit alpha 10)
- ITM2C (integral membrane protein 2C)
- KDELR1 (KDEL endoplasmic reticulum protein retention receptor 1)
- KIAA0894
- KRI1 (KRI1 homolog)
- LIMD2 (LIM domain containing 2)
- LSP1 (lymphocyte specific protein 1)
- MAPK3 (mitogen-activated protein kinase 3)
- MAPKAPK5 (MAPK activated protein kinase 5)
- MAPKBP1 (mitogen-activated protein kinase binding protein 1)
- MOSPD3 (motile sperm domain containing 3)
- MPP3 (MAGUK p55 scaffold protein 3)
- MRM3 (mitochondrial rRNA methyltransferase 3)
- MYO19 (myosin XIX)
- NEK11 (NIMA related kinase 11)
- NVL (nuclear VCP like)
- OGDH (oxoglutarate dehydrogenase)
- P2RX1 (purinergic receptor P2X 1)
- P2RY2 (purinergic receptor P2Y2)
- PAFAH1B3 (platelet activating factor acetylhydrolase 1b catalytic subunit 3)
- PCK2 (phosphoenolpyruvate carboxykinase 2, mitochondrial)
- PCYT2 (phosphate cytidylyltransferase 2, ethanolamine)
- PEF1 (penta-EF-hand domain containing 1)
- PEX26 (peroxisomal biogenesis factor 26)
- PFKFB3 (6-phosphofructo-2-kinase/fructose-2,6-biphosphatase 3)
- PIK3R5 (phosphoinositide-3-kinase regulatory subunit 5)
- PLEKHO2 (pleckstrin homology domain containing O2)
- PSMC4 (proteasome 26S subunit, ATPase 4)
- PTCD1 (pentatricopeptide repeat domain 1)
- QPRT (quinolinate phosphoribosyltransferase)
- RALY (RALY heterogeneous nuclear ribonucleoprotein)
- RIC8A (RIC8 guanine nucleotide exchange factor A)
- RPE (ribulose-5-phosphate-3-epimerase)
- RPL39L (ribosomal protein L39 like)
- RRP9 (ribosomal RNA processing 9, U3 small nucleolar RNA binding protein)
- RTL10 (retrotransposon Gag like 10)
- SATB1 (SATB homeobox 1)
- SCN10A (sodium voltage-gated channel alpha subunit 10)
- SENP2 (SUMO specific peptidase 2)
- SLC25A40 (solute carrier family 25 member 40)
- SMG9 (SMG9 nonsense mediated mRNA decay factor)
- SP140L (SP140 like nuclear body protein)
- ST3GAL5 (ST3 beta-galactoside alpha-2,3-sialyltransferase 5)
- STAC (SH3 and cysteine rich domain)
- STRA13
- TFAP4 (transcription factor AP-4)
- TLN1 (talin 1)
- TMED1 (transmembrane p24 trafficking protein 1)
- TNRC6B (trinucleotide repeat containing adaptor 6B)
- TRAC (T cell receptor alpha constant)
- TRIM26 (tripartite motif containing 26)
- TSR2 (TSR2 ribosome maturation factor)
- UGGT2 (UDP-glucose glycoprotein glucosyltransferase 2)
- WASHC5 (WASH complex subunit 5)
- WDR46 (WD repeat domain 46)
- WDR5B (WD repeat domain 5B)
- XPA (XPA, DNA damage recognition and repair factor)
- YJU2B (YJU2 splicing factor homolog B)
- ZDHHC4 (zDHHC palmitoyltransferase 4)
- ZNF282 (zinc finger protein 282)
- ZNF85 (zinc finger protein 85)
